Organism: Homo sapiens
Source: Enrichr library LINCS L1000 Chem Pert
Set type: genes differentially expressed after treatment with a drug or compound
Resource: https://clue.io/

Up-regulated or higher (106):
FGFR2, TIMP3, ADAM12, COL2A1, GSTM3, SERPING1, TPSAB1, CHI3L1, SSR4, CPM, CD52, G0S2, GRIA2, AQP1, APOC2, COL3A1, ANPEP, PCK1, BEX4, CADM1, COBLL1, CKB, RUBCNL, TPSB2, PERP,
SERPINA1, SPARC, ABCC5, TRPS1, RGS5, IFI6, H1-2, TXNIP, IL1R1, CXCL10, SCARB2, FHL1, MEF2C, MECOM, BLNK, COL1A2, EXPH5, RBP4, TCF4, CPB1, GPNMB, SPON1, MFAP5, ESR1, FGFR3,
MEIS2, PSMB9, PTGS1, COL6A1, IGFBP7, CAPG, CFB, CTSK, PECAM1, ATP6AP1, SULF1, MN1, IGFBP2, EIF5A, ASPN, PRDX2, MPZL2, TFAP2A, FZD5, IFITM3, HCAR3, APOB, APLP2, VNN1, POSTN,
CCL20, ECM1, MAOA, FBLN1, HLA-E, ENPP2, WNT5A, ZSCAN18, FST, MEIS1, VWF, CBS, GAS6, ACP5, HLA-DQA1, HBB, IFITM1, TMSB15A, CXCL9, KCNMA1, GPX3, HLA-DPB1, ANGPTL2, CPE, DKK3,
PXDN, IDO1, ORM1, SPARCL1, EPAS1, A2M

Down-regulated or lower (61):
AKAP12, ALDH3A1, ATP1B1, BAG3, CDC20, CHORDC1, CLTC, CRK, CXCL5, CYP1B1, CYP24A1, DDIT4, DKK1, DNAJB1, DPYSL2, GEMIN4, GLOD4, GLRX, HMGCS1, HMOX1, HOXC6, HSPH1, ID2, IGFBP4, KIF14,
KRT15, KRT7, LASP1, LBH, LIMCH1, LXN, MAP2K3, MARCKS, MELK, MYC, MYO10, NOP56, NR2F2, OPN3, PCNA, PLK2, PNMA2, POLG2, PRKCA, PUF60, RAE1, RARRES1, RET, SACS, SMAD3,
SMC4, TBC1D4, TCN1, TFF1, TIMM9, TOP2A, TPD52L1, TSPYL5, USP22, VAPA, VCAN

Set: LJP009 A549 24H-CGP-60474-10
